cefapirin-7142
Homo sapiens, Harmonizome dataset CMAP Signatures of Differentially Expressed Genes for Small Molecules

Set type: small molecule perturbation
Association: gene-small molecule associations by differential expression of gene following small molecule perturbation
Measurement: gene expression by microarray

Increased expression (97):
- PHC3 (polyhomeotic homolog 3)
- CTSK (cathepsin K)
- GRAMD4 (GRAM domain containing 4)
- NCOA2 (nuclear receptor coactivator 2)
- LIMK1 (LIM domain kinase 1)
- MYL6 (myosin light chain 6)
- PATJ (PATJ crumbs cell polarity complex component)
- MAP1S (microtubule associated protein 1S)
- FBXL15 (F-box and leucine rich repeat protein 15)
- NUMA1 (nuclear mitotic apparatus protein 1)
- BAIAP2 (BAR/IMD domain containing adaptor protein 2)
- PTPRN2 (protein tyrosine phosphatase receptor type N2)
- DNAJC28 (DnaJ heat shock protein family (Hsp40) member C28)
- TFG (trafficking from ER to golgi regulator)
- SUGP1 (SURP and G-patch domain containing 1)
- CEP68 (centrosomal protein 68)
- SEC61A2 (SEC61 translocon subunit alpha 2)
- ZNF528 (zinc finger protein 528)
- ZNF276 (zinc finger protein 276)
- G3BP1 (G3BP stress granule assembly factor 1)
- MLH3 (mutL homolog 3)
- PRSS16 (serine protease 16)
- DBF4B (DBF4B-CDC7 kinase regulatory subunit)
- ZNF701 (zinc finger protein 701)
- NPM3 (nucleophosmin/nucleoplasmin 3)
- CDH7 (cadherin 7)
- SEMA4C (semaphorin 4C)
- AVL9 (AVL9 cell migration associated)
- TMEM8B (transmembrane protein 8B)
- HEATR6 (HEAT repeat containing 6)
- ASF1A (anti-silencing function 1A histone chaperone)
- RAB35 (RAB35, member RAS oncogene family)
- FUZ (fuzzy planar cell polarity protein)
- AEN (apoptosis enhancing nuclease)
- ARHGEF5 (Rho guanine nucleotide exchange factor 5)
- ITGB5 (integrin subunit beta 5)
- EXOC7 (exocyst complex component 7)
- CDKN1A (cyclin dependent kinase inhibitor 1A)
- SPAG7 (sperm associated antigen 7)
- SFTPB (surfactant protein B)
- ZNF767P (zinc finger family member 767, pseudogene)
- FGFR1 (fibroblast growth factor receptor 1)
- HOXA4 (homeobox A4)
- CDHR2 (cadherin related family member 2)
- STAM2 (signal transducing adaptor molecule 2)
- MPPE1 (metallophosphoesterase 1)
- WNK1 (WNK lysine deficient protein kinase 1)
- GMEB1 (glucocorticoid modulatory element binding protein 1)
- SULT1A2 (sulfotransferase family 1A member 2)
- DGCR8 (DGCR8 microprocessor complex subunit)
- TXK (TXK tyrosine kinase)
- CNNM4 (cyclin and CBS domain divalent metal cation transport mediator 4)
- CRCP (CGRP receptor component)
- GPC1 (glypican 1)
- ZNF10 (zinc finger protein 10)
- VAMP2 (vesicle associated membrane protein 2)
- ERP44 (endoplasmic reticulum protein 44)
- PDE12 (phosphodiesterase 12)
- BAZ1B (bromodomain adjacent to zinc finger domain 1B)
- OVGP1 (oviductal glycoprotein 1)
- TP53TG1 (TP53 target 1)
- XYLB (xylulokinase)
- CSNK1E (casein kinase 1 epsilon)
- MYOZ3 (myozenin 3)
- FLJ11292
- THOC5 (THO complex subunit 5)
- DNAJB5 (DnaJ heat shock protein family (Hsp40) member B5)
- ITPKC (inositol-trisphosphate 3-kinase C)
- PLK4 (polo like kinase 4)
- FLOT1 (flotillin 1)
- MLLT10 (MLLT10 histone lysine methyltransferase DOT1L cofactor)
- TTC12 (tetratricopeptide repeat domain 12)
- GPR107 (G protein-coupled receptor 107)
- ALDH7A1 (aldehyde dehydrogenase 7 family member A1)
- PTBP2 (polypyrimidine tract binding protein 2)
- APLP2 (amyloid beta precursor like protein 2)
- CYLD (CYLD lysine 63 deubiquitinase)
- TMEM53 (transmembrane protein 53)
- DVL2 (dishevelled segment polarity protein 2)
- ATP11A (ATPase phospholipid transporting 11A)
- NDE1 (nudE neurodevelopment protein 1)
- KIR2DL3 (killer cell immunoglobulin like receptor, two Ig domains and long cytoplasmic tail 3)
- IFIT3 (interferon induced protein with tetratricopeptide repeats 3)
- BTN3A1 (butyrophilin subfamily 3 member A1)
- KIF5C (kinesin family member 5C)
- SEMA4D (semaphorin 4D)
- KDM7A (lysine demethylase 7A)
- KAT8 (lysine acetyltransferase 8)
- WHRN (whirlin)
- MAPK7 (mitogen-activated protein kinase 7)
- ONECUT2 (one cut homeobox 2)
- ZNF224 (zinc finger protein 224)
- NR2F6 (nuclear receptor subfamily 2 group F member 6)
- TRIM9 (tripartite motif containing 9)
- PHC1 (polyhomeotic homolog 1)
- HLX (H2.0 like homeobox)
- RNF121 (ring finger protein 121)

Decreased expression (100):
- ADGRF1 (adhesion G protein-coupled receptor F1)
- ALPK1 (alpha kinase 1)
- ANAPC2 (anaphase promoting complex subunit 2)
- ANKEF1 (ankyrin repeat and EF-hand domain containing 1)
- ANKRD36 (ankyrin repeat domain 36)
- ASB13 (ankyrin repeat and SOCS box containing 13)
- ATP13A2 (ATPase cation transporting 13A2)
- BACE1 (beta-secretase 1)
- BAK1 (BCL2 antagonist/killer 1)
- BGLAP (bone gamma-carboxyglutamate protein)
- BIK (BCL2 interacting killer)
- C1orf159 (chromosome 1 open reading frame 159)
- C3orf18 (chromosome 3 open reading frame 18)
- CALCOCO1 (calcium binding and coiled-coil domain 1)
- CAPN5 (calpain 5)
- CASP7 (caspase 7)
- CHAC1 (ChaC glutathione specific gamma-glutamylcyclotransferase 1)
- CPOX (coproporphyrinogen oxidase)
- CSK (C-terminal Src kinase)
- DCLRE1A (DNA cross-link repair 1A)
- DDB1 (damage specific DNA binding protein 1)
- DDX31 (DEAD-box helicase 31)
- DIP2A (DIP2 acetate--CoA ligase A)
- DNAJB2 (DnaJ heat shock protein family (Hsp40) member B2)
- EDIL3 (EGF like and discoidin domains 3)
- EEF2KMT (eukaryotic elongation factor 2 lysine methyltransferase)
- ELOVL4 (ELOVL fatty acid elongase 4)
- ERO1A (endoplasmic reticulum oxidoreductase 1 alpha)
- ESRP2 (epithelial splicing regulatory protein 2)
- EVPL (envoplakin)
- FAM114A2 (family with sequence similarity 114 member A2)
- FHOD1 (formin homology 2 domain containing 1)
- GAB2 (GRB2 associated binding protein 2)
- GCNT2 (glucosaminyl (N-acetyl) transferase 2 (I blood group))
- GIT1 (GIT ArfGAP 1)
- H1-4 (H1.4 linker histone, cluster member)
- H2BC10 (H2B clustered histone 10)
- HDAC5 (histone deacetylase 5)
- HIRA (histone cell cycle regulator)
- HOXC8 (homeobox C8)
- IFT88 (intraflagellar transport 88)
- IREB2 (iron responsive element binding protein 2)
- JUP (junction plakoglobin)
- KCTD7 (potassium channel tetramerization domain containing 7)
- KIAA0513 (KIAA0513)
- KLHL3 (kelch like family member 3)
- KPTN (kaptin, actin binding protein)
- LZTS3 (leucine zipper tumor suppressor family member 3)
- MANBA (mannosidase beta)
- MBD5 (methyl-CpG binding domain protein 5)
- MEIS1 (Meis homeobox 1)
- METTL25B (methyltransferase like 25B)
- MUC3B (mucin 3B, cell surface associated)
- NCBP3 (nuclear cap binding subunit 3)
- OPA3 (outer mitochondrial membrane lipid metabolism regulator OPA3)
- OR7E156P (olfactory receptor family 7 subfamily E member 156 pseudogene)
- P4HTM (prolyl 4-hydroxylase, transmembrane)
- PGS1 (phosphatidylglycerophosphate synthase 1)
- PLD2 (phospholipase D2)
- POLH (DNA polymerase eta)
- PPIP5K1 (diphosphoinositol pentakisphosphate kinase 1)
- PPP1R13B (protein phosphatase 1 regulatory subunit 13B)
- PRKAA2 (protein kinase AMP-activated catalytic subunit alpha 2)
- PRKCD (protein kinase C delta)
- PROSER1 (proline and serine rich 1)
- PYCR3 (pyrroline-5-carboxylate reductase 3)
- RAB3A (RAB3A, member RAS oncogene family)
- RABGGTA (Rab geranylgeranyltransferase subunit alpha)
- RCBTB1 (RCC1 and BTB domain containing protein 1)
- RPAP2 (RNA polymerase II associated protein 2)
- RPL13P5 (ribosomal protein L13 pseudogene 5)
- RTL8A (retrotransposon Gag like 8A)
- SALL2 (spalt like transcription factor 2)
- SCRN3 (secernin 3)
- SMARCC2 (SWI/SNF related BAF chromatin remodeling complex subunit C2)
- SMG1 (SMG1 nonsense mediated mRNA decay associated PI3K related kinase)
- SMYD5 (SMYD family member 5)
- SNHG20 (small nucleolar RNA host gene 20)
- SOD3 (superoxide dismutase 3)
- SPATA7 (spermatogenesis associated 7)
- STBD1 (starch binding domain 1)
- STK16 (serine/threonine kinase 16)
- STX1A (syntaxin 1A)
- TBX19 (T-box transcription factor 19)
- THOC6 (THO complex subunit 6)
- TIMM9 (translocase of inner mitochondrial membrane 9)
- TMEM209 (transmembrane protein 209)
- TMEM62 (transmembrane protein 62)
- TNS2 (tensin 2)
- TRMT1L (tRNA methyltransferase 1L)
- TTC31 (tetratricopeptide repeat domain 31)
- TUBA3D (tubulin alpha 3d)
- UBQLN4 (ubiquilin 4)
- UBTD1 (ubiquitin domain containing 1)
- VPS33A (VPS33A core subunit of CORVET and HOPS complexes)
- WHR1 (winged helix repair factor 1)
- XPA (XPA, DNA damage recognition and repair factor)
- ZFP36 (ZFP36 zinc finger CCCH-type)
- ZNF177 (zinc finger protein 177)
- ZNF629 (zinc finger protein 629)
